Organism: Homo sapiens
Source: Enrichr library RummaGEO DrugPerturbations 2025
Set type: genes differentially expressed after treatment with a drug or compound
Resource: https://rummageo.com/

Up-regulated or higher (875):
ELAC2, IDH3G, TBCD, SH2B2, FASN, TIMM8A, MRPS35, CCPG1, ASAP1, SLC39A6, DUS2, CNOT3, CD99, ELP2, SCAMP4, ZNF544, HIBADH, ATXN2L, NPNT, ZNF57, CENPE, SENP3, DHRS7, ZNF394, SLC25A40,
CATIP, ZHX1, NR1H3, MTFR1, RMDN1, MIB1, PPP6R3, NIN, AKR1B10, DYNLL1, ARHGAP5, BHLHE40, POTEF, GRAMD1A, NPIPA2, ZNF436, HECTD1, MAVS, DDX3X, UBB, HSPB8, NUFIP2, VAPA, ABHD3, ITM2B,
TRIM8, EXOSC5, ARMC1, KBTBD6, SCFD1, CTPS2, TFF1, ZNF185, WIPI1, LARP4, NME2, TXN2, PELP1, PYGL, ZNF75D, EIF5B, SARAF, KPNA6, LSM2, RILPL2, MED4, ULK3, SAMD4A, SMAD6, ATP5IF1,
DHX38, TFF3, THOP1, SEPTIN7, MYO5A, CCDC22, PSMC6, MIF4GD, LMTK2, PPL, DDX42, RBM26, RANBP9, KRR1, TMEM147, GNA11, TRIR, CYBA, GRID1, C12orf57, ARID4A, CXorf38, SYAP1, SERPINA10, RELB,
PGLS, MBTPS2, EIF4B, FBXL14, TMC6, DEMA1, DECR1, G2E3, HMGN2, FBXO21, ACACA, ESD, MCM4, TLE6, NT5DC2, SQLE, ACOT7, TEAD3, YWHAG, RPP25, SDC2, EEF2, PSMA3, KCTD15, RNF138,
DGKH, VHL, ZSCAN21, OXR1, LASP1, GRN, TUFM, TUBA1B, PPM1A, PHF20L1, NQO1, NAP1L1, DIAPH3, SGCE, KCNK6, MICOS10-NBL1, DPY19L4, ARRB2, RBM15B, MIPOL1, RNF167, RPS10-NUDT3, PAQR7, LRP3, MED14,
CDPF1, LONP1, ATM, POLR2A, PSMB2, ZBED1, PCBP2, UNC119, ACP2, RPS5, ZNF799, CHMP1B, SFPQ, ZNF823, NDUFA8, RB1, RAI1, FBXW8, RC3H2, SETD5, ERBB2, SUMF1, MTHFR, PCDH9, PABPC1,
ZMYM4, SDC1, DYNLRB1, ALYREF, HAS2, MREG, TOP1MT, DDX5, PPM1L, FAM168B, MTCL1, XPOT, DNAJB1, CEP78, HACD3, SLC35A2, ZNF609, CYRIB, MYL12B, AFG3L2, CYB561, SELENOO, PMS2, LSR, SLC25A6,
LDB2, TMEM234, SMC1A, PIN4, JAGN1, GAREM1, NAT14, MEAF6, TFPT, CSNK2B, CTDSP2, RBM23, HNRNPA2B1, USP27X, TBCB, ZNF628, VSIG10, ARID2, SUCLG2, UTS2, DDX28, GEMIN7, USP5, AKAP17A, HPCA,
RAB32, DNAJC8, PRIM2, GRB2, ADI1, PHLDB1, C6orf47, CNTROB, SRSF4, NUDT16L1, CYP26B1, S100PBP, FAM120B, RPS25, RTL5, MROH6, RRP7A, MAN1C1, RPS6KA3, PLEKHO2, RAD23A, PTAFR, ULBP2, UNK, RHOT2,
FOXRED2, EEF1A1, SULF1, EXTL3, ARIH1, WASF2, LMNB2, MIB2, MVB12A, SLC1A5, PRG2, ZNF786, M6PR, EOGT, TPT1, CALR, PTPRA, PDIA4, PAF1, GABARAP, ZC3H12A, TMED2, DHDDS, PHB1, NECAP2,
PCSK1N, ATP5MF, AP3D1, RNF157, HSF1, NDUFB8, CASD1, SMURF2, HACD2, TLE5, HOMEZ, GTPBP8, FANCE, GARS1, YJU2B, SOX4, VTA1, SMARCE1, RNASEH2A, LSM14A, RBM14-RBM4, NCLN, GCH1, ATP2A3, CNOT2,
CHD3, TRABD, ZBTB45, NCAPD2, PTGES3, NOL9, POLR1G, ASPH, PHLDA1, PRPF8, FZR1, GOSR2, REEP4, FAM76A, TOMM70, SNRPD2, MRPL58, MECR, DCAF5, TMEM240, TSHZ1, HLA-A, SEC23A, SLC44A1, SCRIB,
POMP, LEMD3, IDS, OAZ1, RPL36A, FANCL, PCLAF, PSPC1, NDRG1, ZNF24, CCNB1IP1, BCAS3, GNGT1, ANXA7, RPSA, MYL12A, RGCC, OCIAD1, FOXK2, ZNF554, PICALM, GTF2I, VBP1, GOLGA1, TRIQK,
RPRD1A, PHACTR4, TP73, NPIPB11, MYO9A, LLPH, NOTCH3, CD164, METAP2, RCAN3, SLC35B1, EPN1, AHDC1, RPL28, SORBS3, PUM1, TMEM222, ICMT, SUPT20H, SPDEF, ANLN, TAF4, TMEM39B, RPLP1, CDC50A,
IGF1R, EXOC7, TEF, STARD3, OGFOD2, UBA1, TYMS, HMGB1, GTF3C3, AEN, DTNA, SLC25A37, HSP90AB1, EAPP, DDX39A, TMC4, MAP2K7, JOSD2, CDC42EP4, FGF7, ITM2C, PTPN3, MARCKS, TNFAIP1, CYB5R3,
EIF4A1, CPNE3, TMEM60, KLHDC10, AP1M1, TMED9, HERPUD2, CCAR2, VARS1, CTDSPL, HNF4G, ZNF740, MED18, GFRA1, PRNP, TRAPPC6A, PDCD6, SPRYD3, DVL3, KMT5A, RPL36, BCL9L, L3HYPDH, RTN2, FAM217B,
METTL21A, PPP1R8, OSBPL8, LRRC47, SACK1F, IFI6, KHDRBS1, MAN1B1, ID3, ADCK2, SPIRE1, TRIM28, SAMD12, PLEKHB2, GATC, RAB12, PI4K2A, ERO1A, SESN2, TNIP2, PPP1R14B, TSPYL5, CISD3, MDC1, SLPI,
ZHX2, EEF1D, RSL24D1, MCM7, TRIAP1, DNAJC15, GADD45GIP1, ZNF696, EPHA2, SEM1, DDX17, HPS5, UBTF, NADK, MID1IP1, CHMP4B, PNMA6A, ARPC4-TTLL3, ZC3H3, ID2, EIF3C, RABGAP1, LSM14B, MAGED1, SPOP,
CTBP1, CD63, ZNF787, ERCC2, SNAPC2, NFIX, TLK2, ZNF865, YIPF3, CXXC4, NFATC1, NAGPA, ATAD2, OXLD1, PEX2, GALNT1, ARHGDIA, NPAS3, PSMD3, ANKRD54, COMT, PYM1, CTDP1, SCAI, EFR3A,
SMURF1, DNAJA1, YWHAQ, STK17B, LPIN2, CBX3, PPP1R3F, LOC112694756, RNF4, TOP2A, METRNL, MRPS7, SLC25A19, BRK1, SCAMP5, ATXN7L3B, CEP95, H2AX, MRPL38, AKR7A2, RNASE3, NRGN, IGFL4, UBE2Z, DAAM1,
FNDC5, XKR8, CDCA3, ZC3H18, TIMM9, RAI2, COX5B, VASP, CBX5, SLC23A1, CMTR1, PDCL, PPP4R1, GNPDA1, OGA, JUND, ADGRB2, NDFIP2, BECN1, SEZ6L2, PHF13, B4GALNT3, RNF207, PODXL, PSMB1,
GRHPR, BCKDHB, FAM193A, CHMP7, NPEPPS, MMEL1, TRAPPC1, YBX3, MTA1, PTP4A2, DUSP3, MRPS16, DNAJB6, NR2C2AP, BCOR, TRPC4AP, DNAJC4, BNIP3L, FBXL19, EIF3E, LAPTM4B, KDELR3, PHC2, KANK2, RPL19,
KHSRP, HMG20B, RBM3, GJD3, CACNG4, GTF2H1, PPP1R12A, PPP2R3B, CLSTN1, KPNA4, ASMTL, WDR13, PIGL, INO80C, MAPK1IP1L, DLGAP3, ZNF219, PPARD, POLH, HMGB3, ALG11, CACUL1, ABCD1, CRIP2, CABLES1,
CSNK1D, FAM219B, HPS6, CPNE1, RPS18, TMEM160, INTS2, NKPD1, SPPL3, CLDN3, RPS29, ITGA7, CETN2, MCM6, RCC1, CLIC1, SLC37A4, TADA3, YWHAZ, TBX2, TUBA1C, SPTSSA, TOB1, WBP11, FAM171A2,
GMPR2, CDC50B, TIMM17B, CLASRP, ARPC3, MRPL13, TMEM33, BACE2, ZNF3, ERGIC2, NCDN, FOXP3, PRPF31, SUV39H1, SLC38A2, PTPRU, BRPF3, TMEM54, PNISR, DSG2, KIAA0319L, CDIPT, THRAP3, CSNK1E, TOB2,
TRA2B, LAGE3, CCDC150, STYX, KPNB1, ZNF791, TFAP2E, ALKBH4, GEMIN8, RMP64, WDR45B, CRK, EYA3, RRP12, SIAH2, GAA, FOXA1, GNB2, RTL10, MBOAT2, CDK2, CYB5A, ZBTB26, GPC6, HOOK2,
PPP1R9B, TXLNA, TMEM238, DNAJC5, BAZ1B, GET3, TOMM40, PDPK1, ZNF627, NACA, CLNS1A, NAA16, EFTUD2, ADAMTSL3, PPP4R3A, NARS1, MED24, DNAJC14, TTC6, UPK3B, RARG, PMEL, MTHFD1L, TUBB, NSDHL,
RNF139, MYBBP1A, INO80E, TRRAP, RBM39, CINP, LOC102724560, RPL41, NAA10, PSMA1, CKAP2, USF2, FAM91A1, THAP12, TMEM70, LRRC61, ZMYND8, ZFP36L1, NDUFAB1, RPL11, RPS26, SMUG1, ZC3H13, ZCCHC17, LEO1,
AMDHD2, GMFB, OAZ2, DHX36, VWA8, SLC35A5, BLOC1S3, SLC33A1, C15orf61, GTPBP1, XRCC3, HR, KIF22, CLPTM1, DDX6, SHQ1, TANC2, ASF1B, BICDL1, SMC4, DCTN5, ESCO1, HNRNPH2, WDR11, DAND5,
ERBB3, APP, PIAS4, AJUBA, FAM110B, POLR1B, CHRAC1, RAB3IP, C7orf25, PROSER1, GET1, CTSA, PRKX, EIF1AX, ZBTB2, CD24, HMBS, ELOC, RPL26, PA2G4, SF3B5, CERCAM, TSSK6, R3HCC1, SYNM,
STAP2, JADE3, GALK1, MPLKIP, ZIC3, CRTC1, CCDC28B, UBXN4, RPL37A, PSMG2, TGIF2, C12orf43, MICOS13, HNRNPH1, GTF3A, UFM1, ADGRA3, CENPN, CARM1, NDUFB9, RAB2B, BUD23, ABCC10, DNASE2, NEDD8,
LSM12, GIT1, ARL8B, PPP1R37, EPOP, NDUFA1, CHTF8, ATP6AP2, WHAMM, DKC1, PPP1R13L, IDE, PLEKHG5, EIF3I, CLPX, MEGF6, SAAL1, MAL2, PLEKHA5, EIF4H, DCAF12, FBXO6, IRS2, SLC46A1, ZNF362,
CTNNBL1, EPN3, HOMER2, ACTR6, GREB1, ZNF526, MPP4, MOGAT1, HDAC2, CAPNS1, YES1, TRIM62, RBM5, MRPL30, MPC1, MYL6, HMGN1, MRPL12, RNF19B, PSME3, TNPO2, CA12, ARF6, RPL35, TMEM127,
ALDH4A1, SRPRB, PSMC5, ESYT2, RMC1, MTPN, GAS2L3, NFKBIA, RPL17-C18orf32, ZBTB6, E2F5, SETD1A, SYMPK, PEF1, HYOU1, GNPNAT1, TWF1, SRRM1, PRKAR1A, TXNDC9, LENG1, WWC3, CRBN, SUGP2, PIM3

Down-regulated or lower (737):
TRNP1, SRXN1, APOF, TTYH3, GDI1, ACTL8, EPS8L2, EEF1G, GLB1, VPS13D, TIAM1, BASP1, PSMC1, NT5C3B, UGT2B15, LSM6, ADRM1, RNF223, SLC25A21, SAMD11, FAT1, ISY1-RAB43, SQSTM1, CBX2, SYVN1,
CNNM4, FKBP1A, ANAPC7, HNRNPLL, FRMD6, CDC42, CDC37, ZNF385C, UBE2D3, CORO1B, PDCD5, PSMD6, ATP1A3, ARR3, TBC1D20, DENND11, ADGRA2, NOC2L, ATP6V0C, PITX1, CLN3, RTN4RL1, PGAM4, ANP32B, TXN2,
PATZ1, GNPAT, GAB2, ZNF620, HSPB1, PDZD11, SRP14, SNX15, MRPL34, DDHD2, CASP9, EXOC4, IL23A, CAMKK2, LRFN1, NR1H2, DNAJC7, CTSD, IQSEC1, PEBP1, PRPF6, CAPN15, SERP1, QSOX2, EHD1,
EPHA1, KDM3B, ZYG11B, POLR2B, LYSET, JRK, PPIE, BCAT2, HOMER1, PPP3CB, ZNF205, TUBD1, SREK1, EMD, AP3B1, CNOT7, PSMC4, OIP5, SERF2, GNL1, REXO2, IARS1, DESI2, PPP6R1, RBCK1,
POLR3K, RUVBL2, RGL2, UBALD1, SDC4, NBAS, RAPH1, SLC20A1, CEP85, ATRX, ENOPH1, RWDD2B, TMEM41B, TALDO1, CIAO2A, FAM3A, RASSF7, GSK3A, PRCC, SLC1A4, POU3F2, RPL32, PGPEP1, LMNB1, NDUFS5,
ACLY, GIGYF2, VKORC1L1, RPS6KA1, ACER3, ATP6AP1, SLC10A3, ERP29, MYG1, PDGFB, EXOSC1, TSEN54, SERINC5, TMPO, NHP2, ATL2, SLC29A2, TNFRSF18, CEP170B, CCDC85B, PHRF1, MAP1S, TAGLN2, HDLBP, SMPD4,
HMGCR, SNRPA, UBE3B, CHRNA5, ARHGEF12, MACF1, NIPA1, MTSS2, ATP2C2, COQ2, WARS1, SSNA1, ESRRA, SCYL2, SUMO2, MYO10, SELENOS, ZNF511, NRBP1, LRRC20, RYR3, PCGF5, MYO1D, TRIM44, INPPL1,
SMG8, RELT, LMTK3, VAC14, MIIP, LAPTM4A, PREX1, SH3BGRL, BCAS1, KCTD10, EIF3A, SLC1A2, MTA2, TANK, SRMS, KDF1, DENND5A, B3GAT3, GINM1, NR2F1, MPV17, NCKAP5L, COMMD4, GPR108, ROCK2,
ACAD8, PDS5B, APEX2, PAICS, SORD, SHISA5, PYCARD, PRXL2B, MRFAP1, RBM38, HDHD3, FAM193B, DNLZ, CMC2, COX7C, HSPA5, WWC1, AK1, CRTAP, TM9SF3, CLCN7, TIMM44, POLR2E, SLC30A4, PUSL1,
HNRNPL, SEC31A, IMPDH1, GINS1, NOSIP, NUCKS1, ALG8, CTNNB1, ALG3, MUSK, OTULIN, TLNRD1, ALAD, GRK2, UQCRC1, VMA21, RPAP1, CHMP6, ZFPL1, SKA2, TRIO, ZYX, FAH, CHCHD1, CERS4,
ATF5, EPB41L5, GTF2IRD1, KIF4A, NPM1, MDH2, SLC2A4RG, CHCHD3, POLR2G, SOX12, RREB1, LETMD1, DNAJC1, CCNI, MECP2, JUP, RAB1A, CNNM3, TSPAN13, CKMT1B, DCAF8, GALNT14, TCTN3, OPLAH, AZIN1,
ITGA2, DGKZ, EWSR1, RPS6KA6, TMEM144, UBE2J2, SLC25A22, RPS3, AP2A1, HSPA1A, KRT8, HNRNPDL, PLXNB1, UBA6, PREB, FKBP10, GPS1, DTYMK, IER5L, SH2B1, TUT1, FAM120A, SLTM, KDM2A, FYTTD1,
TMEM97, FDX1, COQ9, CCDC85C, INF2, YIPF5, CHCHD10, CDV3, SEC63, LMAN2L, SSRP1, TPCN2, PTBP1, EPCAM, USP54, VPS72, GMPPB, DDX39B, SSR1, KAT2A, SARS2, ANOS1, SNX2, TMEM184A, TAC4,
USP51, RAB22A, E2F1, RBMS2, FAM168A, GSR, ATP9A, ANO7, CRCP, AURKAIP1, ST14, PAG1, EIF3H, SLC7A2, EID1, CNBP, GAPDH, PLXNA3, DDI2, RPS17, BANF1, ALG13, TMEM214, TMEM184B, CNOT12,
HSPA8, PHETA1, HNRNPK, C1orf159, WDR18, AMZ1, SPAST, INSIG2, B2M, MED29, NUP93, CD59, GSTK1, HDGFL2, PAK4, VCL, FCHO1, TNFRSF12A, GID8, NFRKB, HNRNPAB, MUL1, DHFR, CANX, KCTD21,
EDF1, FTH1, FBXL4, FYCO1, ICE2, IRF3, NAGK, DDX54, CEP152, RAP1GAP, FRS2, SLC71A2, SREBF2, DPM1, TXNDC17, KMT2E, RPS13, PARP1, FUT1, MAPKAPK5, RNF135, DDX10, PGRMC1, F12, RBM42,
MRPL21, RDX, VCF2, XBP1, SHKBP1, MACIR, YIPF6, LDHA, PTDSS2, SFXN3, MMS22L, TRIM69, SNX19, TELO2, USP32, CDK2AP2, COQ3, GKN1, IP6K2, S100A9, SLC3A2, SLC22A5, POLR2J, PPDPF, NCAPD3,
ISG15, FEM1C, LRG1, STC2, SLC35F6, KARS1, NKIRAS2, MRPL33, UBQLN2, COTL1, SRSF8, KRT18, ATP8B4, STK26, CDIN1, SF3A1, ISOC1, GATA3, TTC1, NDUFB10, LUC7L3, MFAP1, HDGF, PLIN3, VAPB,
TRIB3, PABPC4, YY1, ZFAND5, NUP50, VPS26B, NME1, MRPL4, PLEKHS1, DDIT4, SET, PFDN4, PELI1, MYH9, VASN, ZNF217, CHAF1A, PSMD8, POLR3H, TRMT112, BRF2, COPG1, GDF15, COPS4, MEMO1,
PDIA6, DEAF1, ABHD15, SLC9A7, PARD6B, EMC10, RASIP1, TMEM201, HNRNPD, MRPL39, RPS11, RPL7A, ATP5F1D, NDUFAF4, RPS2, KREMEN2, LMAN2, MOB4, STK4, UBAC1, ENAH, AMOTL1, CEBPB, MFSD8, UBR4,
PPIF, FUS, PDHX, VIL1, KIAA0586, CSRNP2, B3GALT6, ISYNA1, COQ4, CYREN, UBE2I, GRHL2, EIF2B4, ZBTB8A, PSMC3, MIDN, FBXW5, DLG1, ZKSCAN8, HMGCL, H1-10, DUT, COPS7A, EIF3K, ZC3HAV1,
PPT1, MAGEH1, SKP1, POFUT2, MICALL2, GCSH, TFDP1, MRPS18C, UBE2R2, WDR76, TMEM185B, STAT2, CCT5, EIF3B, CD320, MARCKSL1, KIF26A, NACC2, BCL2L12, ATAD5, METTL1, SF1, THYN1, TPRN, DHX15,
SMYD4, CYP1B1, STARD10, SNRNP200, RBBP4, TK1, NR2F6, METTL6, EIF3G, AHSA1, HM13, SELENOW, DNPEP, RAP1B, WDR43, IRX3, SF3B3, DRG2, GMPPA, SLC30A6, CAND1, FBL, MRPL23, ZNF736, CCT4,
NDUFAF8, PAFAH1B1, COA8, SCD, CHEK2, PYCR1, ZNF664, PPAN-P2RY11, CIAPIN1, ETF1, FKBP4, GLB1L2, FAAP20, MDM2, ZBTB10, HINT1, RPS3A, KRT80, CLDN4, SULT1B1, CLTC, ANXA5, GABPA, TSLIG1, ARL6IP4,
TCEA3, PTGES2, FBXO15, TIMM50, YDJC, NPM3, TEAD2, ADIPOR2, AKT2, EMP2, AP3M1, NCOA4, E2F2, VPS37A, TM7SF2, DSE, PRR11, TSLIG3A, SNX17, CTBP2, MDGA2, RDH11, RPSA2, ATXN7, MAGED2,
ARID1A, SLC35B4, MACROH2A1, ZFP64, SEC16A, NHSL3, NFIB, APLP2, ZBTB44, CD44, INCENP, ATXN10, RABL6, NUDT4, SLC16A2, HADHA, PRMT1, AFG2B, BMP8B, CCND1, RACK1, PPP2R5B, RNASE7, SPIN4, LIN54,
ST13, HSPE1, MRE11, MORF4L1, KDELR1, CORO1C, RBFOX2, MYO5B, SELENOI, DYRK2, MXI1, SSBP1, TPD52, UGP2, FAM149B1, TBL1X, WNT7B, SLC9D1, HMCES, VPS54, CCNH, MARK3, MRNIP, SYTL5, PDLIM5,
EFNA5, SBNO1, IGBP1, GPN2, PLPPR2, NCAPH, CAP1, NONO, ATP5MJ, GLIPR1, BCAS4, LYSMD3, KCNC3, QSER1, NLRP4, MARCHF5, USF3, SNW1, NEBL, SIVA1, NFKBIB, BLVRB, MTG2, FUT8, MLLT10,
RPLP2, POLR1A, TMEM164, NCKIPSD, WWOX, MAN2A1, TIMM17A, HGH1, DUOX1, NCOA3, ILF3, CIZ1, ARL13B, VDAC2, ROGDI, ENO1, PRKCE, PKP3, PWWP2A, ZC3H15, BIRC5, BMP8A, MCUB, POLR2C, RPS27A,
NARS2, SLC66A3, ZNF503, NCOR2, LRP11, AGAP3, MSH3, EIF3F, UBXN6, HSP90AA1, SYPL1, RUSF1

Gene set: GSE190384,GSE190386 1 V 8 FULVESTRANT HUMAN
Study: GSE190384, GSE190386
